Organism: Mus musculus
Source: Enrichr library RNAseq Automatic GEO Signatures Mouse
Set type: genes differentially expressed between conditions of a GEO RNA-seq study

Up-regulated or higher (250):
Psmb4, Tmprss11b, Cltc, Uba6, Mrps22, Ran, Anp32e, Plpp5, Prmt2ip, 1500011B03Rik, Cisd3, Bop1, Ttc39a, Ncoa5, C330018D20Rik, Psmc5, Mal2, Megf9, Gtf3c6, Spring1, Set, Ptcd2, Slc35b4, Ide, Pole4,
Hnrnpu, Tardbp, Iars1, Tubb2a, Apoa4, Nudt5, Bysl, Prelid3b, H3f3b, Stt3b, Eif2b4, Insc, Atp2a2, Rab1a, Ftsj1, Map3k13, Cdc34, Slc18b1, Txnl1, Spcs2, Mmgt1, Mrfap1, Mybbp1a, Gga2, Caprin1,
Eif3b, Ltv1, Ubxn4, Pde12, Idh2, Flywch1, Rexo2, Ywhaz, Hnrnpc, Psmd7, Stk40, Gsr, Kras, Btaf1, Rpf2, Crkl, Serp1, Pard6b, Tmem167, Lsm12, Naa25, Ugt1a9, Sh3pxd2b, Cct5, Tm6sf2,
Spryd4, Ywhag, Cdk2ap1, Ywhah, Comtd1, Stx7, Ddx1, Wnt5a, Proser2, Naa20, Cyp4a14, Smarcb1, Srsf1, Hspbp1, Mettl1, Tbc1d25, Ppil1, Ube2g2, Ppcs, Prkar2a, Cstf2, Lins1, Mydgf, Spryd3, Dnajc17,
Synpo, Atf6b, Fkbp1a, Eif3j1, Hsp90aa1, Psmd1, Desi2, Eif1a, Psmd14, Surf4, Smarca4, Ubqln1, Hint1, Medag, Arf4, Bet1, Sox9, Iqck, Rabl3, Ube2f, Rraga, Stx3, Eif4g2, Zfp418, Mitf,
Rps19bp1, Pwp1, Ado, Tmem33, Gdap2, Neu3, Hspa13, Ube2n, Hspd1, Dnajb2, Chml, Skil, Ahctf1, Hars1, Tmed9, Ier5, Litaf, Itpa, Sfpq, Mesd, GM21833, Gfm1, Morf4l2, Tssc4, Tubb4b,
Ahsa1, Lrrc59, Gtf2h3, Nup62, Gtf2f1, St3gal1, Irgq, Idh3a, Gtf2e1, Cdk20, Foxs1, Det1, Dph3, Rad23b, Ppp1r3b, Rfk, Eml4, Slc39a7, Eif1ax, Twf1, Hspa9, Copg1, Psmc2, Pum3, Mrap,
Dnm1l, Farsa, Nr2c2ap, Ppip5k2, Fyb2, Edem1, Cacybp, Hsph1, Stx18, Mbnl2, Ccar1, Epha2, Sec22b, Polr1e, Sec24d, U2af1, Ncbp1, Abce1, As3mt, Dcph1, Srprb, Ppa1, Clcn3, Tubb6, Tfrc,
Cct3, Mmadhc, Dld, Rce1, Rrp12, Net1, Nkiras1, Naif1, Ap1g1, Psmd6, Cks2, Zfp428, Unc45a, Palld, Etnk1, Mrm2, Ddx39a, Mcfd2, Leo1, Dhx15, Psmc4, Ciao2a, Sf3b4, Catsper2, Kpnb1,
Btnl9, Rnmt, Slc45a3, Psmb5, Isy1, Slc11a2, Capn15, Rpl7l1, Eif4e, Zfp326, Api5, Retsat, Gm10053, Cycs, Hspb1, Clint1, Fgf12, P4hb, Rundc3a, Psmd13, Bhmt2, Pgk1, Agpat2, Memo1, Tpi1

Down-regulated or lower (250):
Bhlhe41, Agbl5, Tut7, Cdc20, Adi1, Lrit1, Mup5, Lifr, Scnn1a, Rdh9, Ccnk, Hdac11, Rnf152, Cfap20, Arhgap6, Rbm33, Gm13453, C1s1, Rec8, Adamdec1, Serpina3g, C9, Rassf3, Pnldc1, Phka2,
Washc1, Cdc25b, Cep250, Lpar2, Trappc2l, Fn3k, Plekha6, Rps6ka1, Clcn2, Cyp4v3, Kcnn4, Zfp300, Hpcal1, Azin2, Morn1, Enpp5, Tbc1d9b, Cdt1, Coro1b, Adgrv1, Card10, Hsd17b6, C8b, Zfp945, Izumo4,
Ccnb1, Cyb5r1, Cenpf, Slc35b2, Cep89, Narf, Eif4a2, Tmem184a, Trip13, Ccl28, Gm1866, Prr5, Hscb, Hook2, Aox3, Rad52, Ktn1, Sipa1l3, Neurl2, Selenoo, Clec2h, Tmco4, Smurf1, Rcl1, H2az2,
Fgfrl1, Kif2c, Neb, Bcas3, Zfp467, Slco1b2, Tet3, Sult1c2, D630003M21Rik, Fmr1nb, Neil2, Ift25, Lrrc42, Tmtc4, Dhdh, Ap4m1, Prkra, Gbp11, Umad1, Neu1, Coq10a, Brip1, Sipa1l2, Ankzf1, Tsc1,
Snx30, Hs1bp3, Tmem8b, Mfsd1, Oard1, Mup4, Iqce, Chac1, Dennd4b, Sp140, Ercc5, Klf16, Klhdc8b, Siae, Grik5, Slc26a11, 4933427D14Rik, Tctn1, Txnrd3, Rasa3, Sft2d1, Gm28778, Plekhf1, Cln6, Ube2c,
Rhbdd3, Bmf, Pcmtd2, Plcg1, Trib3, Nfix, Serpina1e, Acy3, Slc2a8, Fam25a, Nfx1, Bcar1, Rft1, Rhobtb2, C1ra, Kat2b, Epm2a, Pkn3, Atg14, Tmem51, Arl6ip1, Pcsk4, Mcoln1, Lima1, Sorbs1,
Btbd2, Ulk2, Flcn, Rps18-ps1, Abcc6, Aspm, Eaf2, Gm2541, Alas2, Cdk19, Madd, Gramd1a, Fbxl8, Ces3b, Cela1, Abtb1, Sun1, Tmem143, Pnpla1, Il18, Tlr5, Igf2r, Ankrd16, Lrp2bp, Ppp4r1l-ps,
Odf2, Plekhg5, Serpina3f, Prr11, Ldlrad4, Cenpa, Shf, Klf1, Zfp526, Sh2b3, Cgnl1, Tbc1d16, Sytl1, Hectd3, Knstrn, Ranbp3l, Rufy3, Wdr62, Fbxl20, Capn3, Ugt2b38, Limd2, Mcm10, Zfp629, Slc16a2,
Zfp688, Pfkm, Stxbp2, Stab2, Casp6, Wwox, Mms19, Pcbp4, Mup-ps6, Usp3, Fancd2, Kif24, Dhfr, Pias3, Oxld1, Ncmap, Kif20a, Aifm3, Prr18, Zfp655, BC106179, Cnppd1, Slc60a2a, Gphn, Ppargc1b,
Cyp2c23, Slc2a5, Nox4, Ap5z1, Asgr2, Gm8181, Selp, Chst3, Cd82, Rnf19b, IL1F9, Amdhd2, Slc13a4, Slc75a1, Tube1, Ripor3, Clmn, Ptk2b, Hyi, Soat2, Triobp, Dclre1c, Appl2, Syne3, Zbtb48

Gene set: Rhythmic Reflect Stochasticity Variable GSE128675 1
Study: GSE128675
